# Sulfathiazole

Organism: Homo sapiens
Source: Enrichr library LINCS L1000 Chem Pert Consensus Sigs
Set type: genes differentially expressed after treatment with a drug or compound
Resource: https://maayanlab.cloud/sigcom-lincs/#/Download

Up-regulated or higher (246):
SERPINF1, RNASE6, MRPL15, THBS4, CAV2, PDE4B, FEZ1, TUBB6, FXYD3, FHL1, KCNJ16, KRT13, NR2F2, ANOS1, ACP1, FABP5, SLC2A4RG, ODC1, ARL4C, CLIC4, SLC39A8, BTK, LSM6, UGP2, TSPYL5,
ITM2A, AKR1C2, SALL2, TPD52L1, EIF5A, MALL, GULP1, RCAN1, HLA-DPA1, PTP4A1, CAV1, DCLK1, COLEC12, PLAC8, SNRNP25, CYBA, NDNF, KRAS, RFC5, UBE2N, MRPL42, PRDX2, EVI2A, EGLN3, SLC2A5,
DOCK4, EYA1, A2M, PON2, MYH11, EIF1AY, TYROBP, PLAU, CX3CR1, CNN3, METRN, EPHA3, PSMD5, CHRDL1, SLCO2B1, CYTL1, CD93, MDK, LAPTM5, SPRR1A, ACTA2, CADM1, LMO2, GLRX3, CD59,
GTPBP8, IFNGR1, P3H2, LY86, SHC1, IFI27, SCG2, PTPRZ1, SLC35D1, DPYSL2, EIF5, FBLN1, DENND1B, TSPAN13, ATP1A2, RBM3, MUC4, CPVL, CD53, DBN1, NDUFB5, KDM5D, AEBP1, PCDH17, TENT5A,
BZW2, DSG3, ATG3, MGST3, NMU, AKR1C3, MDFIC, PXMP2, SNAP25, LYZ, CA2, NDUFB6, IFRD2, GJA1, MS4A4A, BEX4, SLC35E3, NME4, CXCL14, PLTP, ABCB6, SSPN, RIDA, MXRA5, PFDN4,
HMGN1, SMAD1, AKR1C1, LAMA4, CD99, CD52, HLA-DQB1, GRIA1, HSPA1A, SPRR1B, DLC1, HLA-DPB1, CCDC91, ROBO1, SPRR2B, MPZL2, ACTG2, IDH3A, PLN, FLRT3, AKR1B1, AQP1, FCGRT, SPINK5, ADORA3,
CLCA1, SCRG1, STK32B, LMO3, CPA3, WASF1, MS4A6A, CHCHD3, BAG1, JPT1, CD48, OAT, PLS3, ACAT1, ABHD3, RARRES2, TREM2, VWF, MT3, ITGA6, HCLS1, TSPAN1, SUMO3, BPIFA1, SPRR3,
PSMC3, RHCG, ASPN, GATM, HLA-DRA, AXL, CLDND1, MSMB, TPBG, MSR1, HHEX, TOMM22, SUB1, EMP2, KCNS3, PBK, PDGFRL, HIGD1A, PTPRD, LPAR1, CLTB, MOXD1, ITM2C, GNAQ, FRZB,
TMEM14B, RSL24D1, NFATC4, TIMP3, SET, FCGBP, UBAC1, TMT1A, LYPLA1, CNOT4, POLE3, IMPA2, PXDN, DLD, RBKS, SLC4A4, TRAM1, MGP, GYPC, ETFA, TXN, POSTN, RGS5, CSTA, AKR1B10,
C1QA, APOC1, SPOCK1, TXNDC9, MAN2B1, CAPZA2, PPP1R3C, VAMP8, TIMM8B, SELENOT, CD200, C1QB, INHBA, SPARCL1, CACNA2D2, PLEKHA5, RNASET2, RANBP1, KRT19, CKS2, TFPI

Down-regulated or lower (242):
ZNF146, CBLB, PLAT, MAP3K5, MGAM, VGLL4, DSP, ZNF580, RGS2, DNAJC3, HMGCS1, APMAP, EPB41L4B, CST1, ARG1, HMG20B, BRD4, ZMYM2, MKNK2, KLHL24, LGR5, ZC3H11A, PDCD4, JUND, NMT2,
RHBDF2, STK38, SPAG1, FOXO4, NFKBIB, EREG, SCRIB, COL1A1, TBCD, CX3CL1, IFI6, IRF3, ACSF2, RERE, PLPP2, GPRC5B, PHLDA2, SEC24C, RRBP1, PLXND1, BRD8, ANKZF1, C1GALT1, S100A12, TMBIM6,
ARAP3, BST2, WDR6, HOXB6, RBPJ, LIN37, LARP6, AMPD2, AQP9, FOSB, MPRIP, TIMM9, AP1G2, TBX3, F5, SLC38A10, SH3BP4, TLR4, KLK11, PLAAT3, HP, TTC3, GLA, MINDY1, JMJD6,
ADM, TRAPPC3, ATP9A, CLDN3, CTH, RNF167, NUMA1, VDR, TRAF5, SAT1, CDA, SRD5A1, HSPH1, PCCA, STX1A, HYOU1, GCH1, KRT81, LGALS3BP, CDC25B, ELF5, NPIPA1, CYP4F3, MYOF, CDC42EP3,
FBXO21, WT1, PROM1, IFIH1, EFNB2, ASAH1, COL6A1, XBP1, G0S2, XPNPEP1, LRIG1, ACP6, RNMT, NKG7, PIP, IL11, KCNN4, YAP1, PTPRA, ACSL1, PLAUR, WLS, ERCC5, CDC16, FOSL2,
ENC1, GATA6, HSPA6, ST3GAL1, CHI3L1, POLRMT, TARP, SP100, CYP3A4, PLCB4, ATP13A3, PFKP, COQ8A, P4HTM, DNAJB2, GDF15, SORL1, TSC22D1, MLPH, CHD8, EIF4A3, CEACAM1, MICAL2, IGFBP2, MMP9,
DEPP1, PRPF3, CYP1B1, ANKRD11, RBPMS, SEMA4D, USP47, RBM34, LIF, ASXL1, ARG2, DIP2C, EFHD2, KRT23, MYBL1, BCAM, NR2F1, CDK5RAP3, CHD7, DDIT4, HACL2, TSPOAP1, PCK1, PTGS2, LGALS8,
CLDN4, REG3A, CPSF1, MNT, LGALS3, LRRC17, SRSF5, MAMLD1, LZTS3, TNFSF10, PRKCA, BLCAP, SLC11A2, GK, ALCAM, SLC5A6, EXOC7, PGGHG, LUC7L3, KRT17, EXOSC10, SMC1A, ARGLU1, TRIM8, SCML1,
S100A6, E2F2, RNF43, SOX9, PPBP, TNFAIP2, C5AR1, RBM6, ZBTB18, TBCB, HNRNPH1, GTF2IRD1, ACTN4, FCN1, TRIB3, SEC24D, EFHD1, GABRE, AZGP1, MMP7, PRKAR1A, TCIRG1, ARHGEF3, SPEN, WEE1,
PUF60, CREB3L2, GABRP, FNTA, CEBPB, ALDOB, MFSD12, CCL5, RBP1, MAP3K4, PDZRN3, AUTS2, ESF1, KLF9, KRT7, PCK2, OBSL1
